# LJP006 MCF10A 24H-NVP-TAE684-10

Organism: Homo sapiens
Source: Enrichr library LINCS L1000 Chem Pert
Set type: genes differentially expressed after treatment with a drug or compound
Resource: https://clue.io/

Up-regulated or higher (204):
KRT19 OAS1 H2BC12 TNFAIP2 MVP GSE1 QPRT PIP PINK1 STXBP2 GABARAPL2 ISG20 SCNN1A GLRX ERBB3 H2AC6 CYFIP2 RAB5B MSMO1 CITED2 AHNAK2 HMGCR CFB CAMLG KLHL24
HLA-F CD47 GSN LUM IFITM2 SLPI TM7SF2 PDZK1IP1 ALDH3B1 TIMP2 CCNG2 LGALS3 TGFBR3 TFF1 PIK3IP1 FADS1 SYNE2 C1S HTATIP2 TSC22D3 IFI6 PGGHG FDFT1 LPIN1 MXI1
CAPN1 FADS2 GHR ISG15 DNAJC12 JUP MUC1 LAMP2 IRF7 VAT1 S100A14 SELENOP IDI1 ORAI3 CLDN3 FAXDC2 SLC27A2 LSS GRN NCK1 LEPROT LDLR SQLE IFITM1 DLG5
C1RL HSD17B7 AKR1C2 OPTN IGBP1 SDCBP CALCOCO1 DIAPH2 RAB9A H2BC12L IFIT1 ME1 ASS1 KYNU WBP1L GPX4 ELF1 DHCR24 ALDOC AKR1C1 HLA-E BTG1 RPS27L TUBB2A CD55
PRUNE2 TUBA1A WDR45 VNN1 H2BC5 STC1 RSRP1 DUSP10 CLDN7 CEACAM6 CD9 TNIP1 TST MSLN LXN ERG28 PPL ADD3 P4HTM IFI27 TRIM29 AKR1C3 SQSTM1 MAGED2 TXNIP
TMEM50A DYNLT3 APOD SLC67A1 PAPSS2 CYP51A1 RARRES1 AGR2 MMP7 ACAT2 TFPI CLU GUSBP3 EBP BIRC3 DUSP1 ALCAM EFNA1 CHI3L1 CFLAR GABARAPL1 INSIG1 NSDHL NR4A2 JAK1
SOD2 CRIP1 HPGD LCN2 NFIL3 DEFB1 CXCR4 FOXO4 AREG PDCD4 MARCHF8 FTH1 COCH CTSK YPEL5 ARL6IP5 C14orf132 SLC1A1 ABHD4 SYBU SC5D BLVRA DCN DHCR7 TTC39A
POLD4 PBXIP1 ELF3 TMOD1 WIPI1 GCNT3 SREBF2 SLC35E2B FDPS CFD CBLB NMRK1 WDTC1 SCD ADH1B HAL IRS2 VCAN HBP1 NBR1 H2AC25 LMBRD1 PNRC1 HMGCS1 DSP
BNIP3L SLC38A2 ABCC3 G6PD

Down-regulated or lower (139):
SRM MCM6 KCNJ15 MCM7 FOXM1 ENC1 IFRD2 FBL HAT1 DKC1 PLOD2 UCHL5 RRM1 DLX2 FOSL1 RFC3 RAD54B UCK2 CDC45 PBX3 TSR1 LOX BAG2 SHCBP1 TEAD4
SEH1L CDC6 PCLAF TGFBI SPHK1 DNAJA3 DLEU1 PRIM1 CDK1 PHGDH CCN1 SPDL1 ADGRL2 DONSON TPX2 PRPS1 ATAD2 TAGLN HSPD1 MCM3 MYBL2 CEP55 MAD2L1 MELK KIF20A
CCN2 ENPP2 ID1 CACYBP FEN1 MAOB TYMS ATP1B1 SLC19A1 RFC4 LMNB2 LAMP5 FANCG RRM2 LOXL2 NCAPG GBP1 BOP1 EXO1 MCM10 ANP32E BRCA1 SHMT2 BIRC5 CCNE2
TMPO RFC2 BLMH COL4A1 RRS1 ZWINT EIF4EBP1 KIF18B SPC25 PDSS1 THBS1 PLXNA2 CSE1L P3H2 CENPU GLIPR1 RFC5 CCNA2 POLR1G CDC25A COL5A1 NAV3 NDC1 RRP1B GINS1
EZH2 GTSE1 POLE2 PBK NOLC1 UAP1 GINS2 MSH6 PFAS NRG1 PAICS LMNB1 CALD1 SLC25A32 CDK4 SNRNP25 EXOSC2 ASNS AURKB NXT1 ADRB2 TRIP13 COL4A2 MCM5 DBF4
PSAT1 LIPG EMG1 MRTO4 PLK1 WWTR1 DTL PUS7 SERPINE1 RANBP1 MCM2 ASF1B BMP2 MCM4
